Organism: Homo sapiens
Source: Enrichr library L1000 Kinase and GPCR Perturbations
Set type: genes differentially expressed after knockdown, knockout, mutation or overexpression of the named gene
Resource: https://clue.io/

Up-regulated or higher (300):
LRTM1, TIPARP, TRIM3, EPHB2, CFAP46, GFM1, BSCL2, LOC100130741, KLRC4, COA7, CLXN, MED9, PPP2R3C, MTRF1L, KRT35, KIAA0087, SIGLEC7, KCNA4, CRISP2, LOC100134713, VPS4B, ZNF75D, IL17A, RANBP17, NOS3,
TNPO1, ATP2C2, PCNX2, ZNF221, MUC6, FICD, LILRA3, AGTR2, FASTKD4, TSBP1, ZFPL1, KRT3, DEF6, INTS9, IGSF9B, KANK2, PRND, AP5Z1, TPM2, GSTA4, CASQ2, IL18BP, SHC3, RUFY3, FSTL4,
ZNF280A, LLPH, SMPX, A4GNT, PYGO1, OR2J2, POM121, LMTK2, PIAS2, LOC100507630, LRRC37A4P, OGA, ASAP2, BAG5, CEP152, BTRC, TMEM231, KDM3A, B3GALT2, ZBTB7C, PRX, NOCT, DHX34, MYO3A, ART1,
RABEPK, GPR135, CIITA, SEH1L, NOC3L, GDNF, FZD6, GABRP, H4C6, TAF6, LAMA2, TRPM8, SIL1, TEX13A, H2AC15, NAA50, TRMT44, PCDHA2, NXPE4, DENND5B, FOXP3, ASF1A, FAM76A, VEZT, ST3GAL6,
CDK2AP2, RHOD, VRTN, SREK1IP1, MYO5A, KDM8, MGAT5, DIAPH3, MGAT1, RBM26, PLCB3, LCOR, TLX1, PODXL2, LOC57399, ENO2, LIMS3, SPATA6L, INPP5K, ZFTRAF1, SYNE1, H3-4, BTBD7, LONRF3, SATB1,
UBQLN4, MBTD1, FOXJ2, PPP1R2, PDGFA, ATP1A2, SLIT1, CCNJL, PREX2, ZNF611, SOCS6, SMAD2, RPS6KA6, CTAGE1, NAG18, ITGB1, ATP5F1A, ACADS, BAZ2A, CAND2, MEG3, C1orf105, TNP2, HTR2A, MYCN,
ASMT, GPC5, PCDHA10, TEFM, PBOV1, ATP9B, TPM3, ADGRB1, OPRM1, RFX3, HMGCS2, RRP8, HIF1AN, ECSIT, IFNB1, RECQL5, LAGE3, PKNOX1, FBXO24, PRDM16, FZR1, GIT2, TNNI3K, SERP1, POPDC2,
LOC100131298, ANKRD1, KLF12, PIK3R4, TUBA1B, PRR11, KIAA1654, VAC14, KLRA1P, CMKLR2, ZNF835, FMO6P, FGF18, RRP9, NAA60, CNOT4, SLC25A30, SRPK3, GPR75, ME2, BCL2L13, DLG5, TTBK2, DENND2A, ZMYM5,
PHF21A, DDR1-DT, ZNF287, FGD2, PXN, CACNB1, CACNA1S, PRKCG, VPS35, APOBEC2, CSN1S1, ZNF556, GTPBP1, CKMT2, CHPF, TCF20, TMEM260, KNL1, MSR1, NUDCD3, PIGL, SLC4A5, USP53, SLC1A4, SAA3P,
CHD5, ABCC9, OR2H1, POLR3F, FZD8, SCN11A, ANP32A-IT1, SGCA, TNFSF15, SYNPO2L, RFC1, SSTR2, CHRNB4, SIK2, SPRYD7, VGF, PRKAR2A, COQ6, CHRM3, FBXW7, ACKR5, RAB7A, PDE4DIP, MED6, NR5A1,
RPS2P45, DBP, GOLGA8A, URGCP, LINC01565, TRPM4, KRTAP4-7, ZNF586, KCNJ5, GNL3LP1, FAAP24, PDE12, PART1, ZNF236, RTEL1, ACSL6, APC, LBX1, CBX8, IFRD1, TRPC2, IRF5, UCK2, MACF1, DCTN1,
PCDHGA11, KCND1, BCAS1, IBA57, FER, LRRC31, CYP7A1, CD4, AFF2, HDGF, CPLANE2, NPC1, OSBPL7, TRMT61A, ATP1B4, GARNL3, IFNA16, KCNH2, COQ8A, RNF17, HCRTR1, ABCD1, AVIL, IGHA1, ZC3H7B

Down-regulated or lower (300):
AASS ABCD4 ABT1 ACADL ACR ADCK2 ADD2 ALOX12P2 ALOX5 ANG APOL3 AQP6 ARF3 ARHGDIG ARSF ASB13 ASCL3 ASNSD1 ATAD5 ATF7IP2 ATG10 ATOH1 ATP2C1 ATXN8OS B3GNT4
BCL2 BICC1 BLTP1 BTBD18 CA14 CACNG2 CANX CAPN10 CASP6 CCK CD101 CDC37L1 CDH7 CDK1 CDK5RAP3 CDON CELA3A CFL1 CHAT CHRNB2 CLASP1 CLPS CNTN1 CPAP CPT1A
CREBZF CRHR1 CRHR2 CSTF2 CTDSPL CTNND1 CTRB2 CTRC CTSL CUEDC1 CYBC1 CYP4A11 CYP4A22 DAP DAPK2 DCTPP1 DGCR11 DIABLO DISC1 DKKL1 DLGAP5 ECEL1 EFNA2 EFR3B EIF2B1
ELF1 ENSA ENTREP2 EPS15L1 EXOC7 FADS1 FAM193B FBXO42 FGF23 FKBP8 FN1 GABPA GABRQ GABRR2 GAD2 GCHFR GFOD2 GINS2 GJB4 GOLGA1 GOT2 GPR12 GPR137 GPR21 GRB2
GRIN1 GRIN2C H1-3 H3C6 HACD3 HMGN5 HOXC5 HP1BP3 HYAL1 IDUA IFT20 IL22 IL3 IMP3 IPO9 IQGAP1 IRF3 ITIH4 KANK1 KAT8 KBTBD11 KIAA0040 KIAA0513 KIR2DL3 KIR2DS1
KIR2DS5 KLHDC4 KRT32 KRTAP2-4 KRTAP5-9 LAMB1 LANCL1 LINC00652 LOC100507619 LOC155060 LOC283683 LPCAT4 LRRC23 LRRC8E LTK LUZP4 MAGT1 MAP2K2 MAP3K6 MARCHF5 MAS1 MAX MBTPS1 METTL22 METTL5
MLYCD MR1 MSH3 MTMR12 MTMR2 MYCBP2 MYD88 MYO19 NAA11 NBL1 NBN NCAPD3 NDUFB6 NEUROD2 NIPAL3 NME8 NPTXR NPY6RP NR2C1 OR5I1 OR6A2 OR7A5 OVGP1 PAGR1 PCNA
PCSK7 PDPR PEX1 PGPEP1 PIK3C3 PISD PIWIL2 PLEKHH3 PLEKHM2 PLIN2 PNLIP PNLIPRP1 PNMA2 POLB POLG2 POLR2C PON2 PPIA PPIL2 PPP1R16B PRAMEF10 PRAMEF12 PRDM1 PRDM11 PRDM2
PRR13 PSMC5 PTPRD PYCR3 R3HCC1 RAB11B RABIF RBL2 RBM12B-AS1 RBM15 RBP4 RCBTB1 REG1CP RENBP RFPL2 RFPL3 ROBO4 ROS1 RPL12 RPL7A RSRC2 RUSF1 SAYSD1 SC5D SCLY
SDF2 SETD2 SF3B1 SIN3B SLC12A6 SLC22A1 SLC35E2B SLC39A9 SLC6A4 SLC6A5 SMA4 SMAGP SNAP25 SNTB2 SOCS3 SP3P SREBF2 SRGN SRP54 SRSF4 SSB SSX5 ST3GAL2 STK38 STS
STX17 SYNGR1 SYT5 SZT2 TAF1 TAF6L TAX1BP3 TBC1D15 TBC1D2B TBC1D9B TBX21 TCP10L3 TERF1 TEX261 TIMM17A TK1 TMC6 TMC7 TMEM140 TMEM53 TNKS TRAM1 TRIM14 TRIM46 TSPAN4
TTC28 UBC UGGT1 ULK4 UPK2 UPK3A UQCRB UROD USP25 UTP20 VDAC3 VEZF1 VPS13C WDR13 WDR48 WNT6 ZBTB5 ZDHHC3 ZKSCAN3 ZNF384 ZNF395 ZNF428 ZNF507 ZNF544 ZNF614

Gene set: ITPR3 knockdown 96h A375
